Gene set: CRCGN017_MCF10A.TP53.M_24H:P03
Species: Homo sapiens
Database: Harmonizome dataset Carcinogenome Chemical Perturbation Carcinogenicity Signatures
Description: 2-naphthylamine 11.41 um perturbation at 24 h in MCF10A.TP53.M (Carcinogenome)
Set type: small molecule perturbation
Association: gene-small molecule perturbation associations by differential expression of gene following small molecule perturbation
Measurement: gene expression by L1000 assay

Increased expression (42):
CXCR4, DNAJB2, NFKBIE, BMP4, LYN, LGMN, ABHD4, ZNF589, IKBKE, RFNG, EPN2, CNPY3, MMP1, VAV3, C5, MRNIP, COMP, ELOVL6, TERT, GHR, PIK3C3, SMNDC1, ZNF669, SLC25A13, ID2,
PLXNB1, NCKIPSD, MZF1, CNTN2, SINHCAF, NFIX, RAB31, RAPGEF1, DPP6, COPS7B, MPC2, SLC75A1, SPDEF, FAM193B, DENND1B, CPSF4, IFT140

Decreased expression (21):
SLC5A6 CDK4 KRT14 GRWD1 TRAPPC3 HMG20B NGRN LAGE3 PPIC THAP11 VAT1 MSN ACOD1 PSMG1 SEC16A NUP93 PRMT5 STX1A TATDN2 AKT1 FKBP11
